Organism: Homo sapiens
Source: Harmonizome dataset Tahoe Therapeutics Tahoe 100M Perturbation Atlas
Set type: drug perturbation
Association: gene-drug perturbation associations by differential expression of gene following drug perturbation
Measurement: gene expression by RNA-seq

Increased expression (100):
- VEGFA (vascular endothelial growth factor A)
- SOD2 (superoxide dismutase 2)
- SPARC (secreted protein acidic and cysteine rich)
- MYH9 (myosin heavy chain 9)
- HSP90AB1 (heat shock protein 90 alpha family class B member 1)
- DCBLD2 (discoidin, CUB and LCCL domain containing 2)
- SERPINE1 (serpin family E member 1)
- EEF2 (eukaryotic translation elongation factor 2)
- VMP1 (vacuole membrane protein 1)
- MSN (moesin)
- MKI67 (marker of proliferation Ki-67)
- IFIT2 (interferon induced protein with tetratricopeptide repeats 2)
- B2M (beta-2-microglobulin)
- ARRDC3 (arrestin domain containing 3)
- VCL (vinculin)
- CENPF (centromere protein F)
- CCNL1 (cyclin L1)
- FN1 (fibronectin 1)
- KYNU (kynureninase)
- HIVEP2 (HIVEP zinc finger 2)
- FLOT1 (flotillin 1)
- TPM3 (tropomyosin 3)
- HNRNPA1 (heterogeneous nuclear ribonucleoprotein A1)
- ITGB1 (integrin subunit beta 1)
- PHLDB2 (pleckstrin homology like domain family B member 2)
- TXNIP (thioredoxin interacting protein)
- EIF2AK2 (eukaryotic translation initiation factor 2 alpha kinase 2)
- PABPC1 (poly(A) binding protein cytoplasmic 1)
- APLP2 (amyloid beta precursor like protein 2)
- EEF1G (eukaryotic translation elongation factor 1 gamma)
- SDC4 (syndecan 4)
- TNIP1 (TNFAIP3 interacting protein 1)
- TOP2A (DNA topoisomerase II alpha)
- LNPEP (leucyl and cystinyl aminopeptidase)
- MCL1 (MCL1 apoptosis regulator, BCL2 family member)
- TGM2 (transglutaminase 2)
- TXNRD1 (thioredoxin reductase 1)
- EDIL3 (EGF like and discoidin domains 3)
- PHLDA1 (pleckstrin homology like domain family A member 1)
- NR3C1 (nuclear receptor subfamily 3 group C member 1)
- STAT1 (signal transducer and activator of transcription 1)
- DIAPH3 (diaphanous related formin 3)
- HUWE1 (HECT, UBA and WWE domain containing E3 ubiquitin protein ligase 1)
- TPX2 (TPX2 microtubule nucleation factor)
- MX1 (MX dynamin like GTPase 1)
- IGFN1 (immunoglobulin like and fibronectin type III domain containing 1)
- POTEF (POTE ankyrin domain family member F)
- CKAP5 (cytoskeleton associated protein 5)
- PCBP2 (poly(rC) binding protein 2)
- ADAR (adenosine deaminase RNA specific)
- LDHA (lactate dehydrogenase A)
- MBNL1 (muscleblind like splicing regulator 1)
- SMC4 (structural maintenance of chromosomes 4)
- PARP14 (poly(ADP-ribose) polymerase family member 14)
- COL1A2 (collagen type I alpha 2 chain)
- ASPM (assembly factor for spindle microtubules)
- LAMP2 (lysosome associated membrane protein 2)
- DSPP (dentin sialophosphoprotein)
- ITGA2 (integrin subunit alpha 2)
- DDX60L (DExD/H-box 60 like)
- NONO (non-POU domain containing octamer binding)
- IFIT3 (interferon induced protein with tetratricopeptide repeats 3)
- KIF11 (kinesin family member 11)
- BIRC3 (baculoviral IAP repeat containing 3)
- XPO1 (exportin 1)
- DUSP5 (dual specificity phosphatase 5)
- WEE1 (WEE1 G2 checkpoint kinase)
- DSCAM (DS cell adhesion molecule)
- IER2 (immediate early response 2)
- SLC2A3 (solute carrier family 2 member 3)
- SET (SET nuclear proto-oncogene)
- ELOVL5 (ELOVL fatty acid elongase 5)
- PPP1R18 (protein phosphatase 1 regulatory subunit 18)
- RPL3 (ribosomal protein L3)
- DNTTIP1 (deoxynucleotidyltransferase terminal interacting protein 1)
- DSTN (destrin, actin depolymerizing factor)
- PHC3 (polyhomeotic homolog 3)
- TIPARP (TCDD inducible poly(ADP-ribose) polymerase)
- PARP9 (poly(ADP-ribose) polymerase family member 9)
- SKAP2 (src kinase associated phosphoprotein 2)
- TCP1 (t-complex 1)
- AHR (aryl hydrocarbon receptor)
- AKAP9 (A-kinase anchoring protein 9)
- CTNNB1 (catenin beta 1)
- KTN1 (kinectin 1)
- FOSL2 (FOS like 2, AP-1 transcription factor subunit)
- UACA (uveal autoantigen with coiled-coil domains and ankyrin repeats)
- METTL15 (methyltransferase 15, mitochondrial 12S rRNA N4-cytidine)
- RB1CC1 (RB1 inducible coiled-coil 1)
- RLIM (ring finger protein, LIM domain interacting)
- SMC1A (structural maintenance of chromosomes 1A)
- LGALS3BP (galectin 3 binding protein)
- FAM3C (FAM3 metabolism regulating signaling molecule C)
- ANKS1B (ankyrin repeat and sterile alpha motif domain containing 1B)
- PLAU (plasminogen activator, urokinase)
- TENT5A (terminal nucleotidyltransferase 5A)
- SFTPA2 (surfactant protein A2)
- KIF4A (kinesin family member 4A)
- WWTR1 (WW domain containing transcription regulator 1)
- SEC22B (SEC22 homolog B, vesicle trafficking protein)

Decreased expression (100):
- VIM (vimentin)
- AKAP12 (A-kinase anchoring protein 12)
- IER3 (immediate early response 3)
- TPT1 (tumor protein, translationally-controlled 1)
- IQCJ-SCHIP1 (IQCJ-SCHIP1 readthrough)
- MARCKS (myristoylated alanine rich protein kinase C substrate)
- TRIO (trio Rho guanine nucleotide exchange factor)
- GLIS3 (GLIS family zinc finger 3)
- FRMD4A (FERM domain containing 4A)
- CADM1 (cell adhesion molecule 1)
- IGFBP3 (insulin like growth factor binding protein 3)
- ZMYND8 (zinc finger MYND-type containing 8)
- AGAP1 (ArfGAP with GTPase domain, ankyrin repeat and PH domain 1)
- PDE10A (phosphodiesterase 10A)
- GAPDH (glyceraldehyde-3-phosphate dehydrogenase)
- HSPA5 (heat shock protein family A (Hsp70) member 5)
- PGK1 (phosphoglycerate kinase 1)
- KCNMA1 (potassium calcium-activated channel subfamily M alpha 1)
- ABCA1 (ATP binding cassette subfamily A member 1)
- CDH13 (cadherin 13)
- HLA-B (major histocompatibility complex, class I, B)
- COL6A3 (collagen type VI alpha 3 chain)
- RAI14 (retinoic acid induced 14)
- WSB1 (WD repeat and SOCS box containing 1)
- TMSB10 (thymosin beta 10)
- BTG1 (BTG anti-proliferation factor 1)
- PAPPA (pappalysin 1)
- GNAS (GNAS complex locus)
- HMGA2 (high mobility group AT-hook 2)
- SFRP1 (secreted frizzled related protein 1)
- MYOF (myoferlin)
- MORF4L2 (mortality factor 4 like 2)
- FMNL2 (formin like 2)
- EGFR (epidermal growth factor receptor)
- ADM (adrenomedullin)
- UBE2E2 (ubiquitin conjugating enzyme E2 E2)
- TANC2 (tetratricopeptide repeat, ankyrin repeat and coiled-coil containing 2)
- KDM3A (lysine demethylase 3A)
- TMEM132D (transmembrane protein 132D)
- DIAPH2 (diaphanous related formin 2)
- RRBP1 (ribosome binding protein 1)
- AFF3 (ALF transcription elongation factor 3)
- P4HA2 (prolyl 4-hydroxylase subunit alpha 2)
- NAP1L1 (nucleosome assembly protein 1 like 1)
- BASP1 (brain abundant membrane attached signal protein 1)
- CCBE1 (collagen and calcium binding EGF domains 1)
- RPS24 (ribosomal protein S24)
- FRMPD4 (FERM and PDZ domain containing 4)
- PNRC1 (proline rich nuclear receptor coactivator 1)
- AKT3 (AKT serine/threonine kinase 3)
- ANXA2 (annexin A2)
- SDK1 (sidekick cell adhesion molecule 1)
- HLA-A (major histocompatibility complex, class I, A)
- RAB7A (RAB7A, member RAS oncogene family)
- AHNAK (AHNAK nucleoprotein)
- RBM39 (RNA binding motif protein 39)
- DLG1 (discs large MAGUK scaffold protein 1)
- ERBIN (erbb2 interacting protein)
- ARL4C (ARF like GTPase 4C)
- NDRG1 (N-myc downstream regulated 1)
- PTPRK (protein tyrosine phosphatase receptor type K)
- AFF4 (ALF transcription elongation factor 4)
- NPEPPS (aminopeptidase puromycin sensitive)
- DST (dystonin)
- SLC35F3 (solute carrier family 35 member F3)
- HSP90B1 (heat shock protein 90 beta family member 1)
- SLC38A1 (solute carrier family 38 member 1)
- ACTG1 (actin gamma 1)
- ZNF292 (zinc finger protein 292)
- SQSTM1 (sequestosome 1)
- ARFGAP3 (ARF GTPase activating protein 3)
- TMSB4X (thymosin beta 4 X-linked)
- CAVIN1 (caveolae associated protein 1)
- NAV1 (neuron navigator 1)
- CANX (calnexin)
- GRIN2A (glutamate ionotropic receptor NMDA type subunit 2A)
- ABL2 (ABL proto-oncogene 2, non-receptor tyrosine kinase)
- KDM5B (lysine demethylase 5B)
- LOX (lysyl oxidase)
- MACF1 (microtubule actin crosslinking factor 1)
- RPS6 (ribosomal protein S6)
- LRRFIP1 (LRR binding FLII interacting protein 1)
- WDFY1 (WD repeat and FYVE domain containing 1)
- FUS (FUS DNA/RNA binding protein)
- COL6A2 (collagen type VI alpha 2 chain)
- MAGI2 (membrane associated guanylate kinase, WW and PDZ domain containing 2)
- ZFAND3 (zinc finger AN1-type containing 3)
- NEDD4L (NEDD4 like E3 ubiquitin protein ligase)
- QKI (QKI, KH domain containing RNA binding)
- CD44 (CD44 molecule (IN blood group))
- FBXO11 (F-box protein 11)
- SMYD3 (SET and MYND domain containing 3)
- SCD (stearoyl-CoA desaturase)
- FTL (ferritin light chain)
- RABGEF1 (RAB guanine nucleotide exchange factor 1)
- ABI3BP (ABI family member 3 binding protein)
- CLMP (CXADR like cell adhesion molecule)
- IL1RAPL1 (interleukin 1 receptor accessory protein like 1)
- MED13 (mediator complex subunit 13)
- MMP12 (matrix metallopeptidase 12)

Gene list: Vitamin K4_SNU-423
Vitamin K4 perturbation in SNU-423 cell line (Tahoe Therapeutics)
